Gene set: MAP2K5 knockdown 96h A549
Species: Homo sapiens
Database: Enrichr library L1000 Kinase and GPCR Perturbations
Set type: genes differentially expressed after knockdown, knockout, mutation or overexpression of the named gene
Resource: https://clue.io/

Up-regulated or higher (300):
DIAPH2-AS1, GLP1R, E2F2, XYLB, NOX3, RPL23AP53, NR5A1, PPARA, LOC440792, SDK2, LMTK2, GRIK1, ONECUT1, ZNF343, COA4, BOK, PDE12, SLC22A11, CYP2W1, FUT3, NPY2R, MTNAP1, PTTG2, OR2B6, CDX2,
GJA3, TSPY1, BLZF1, FOXE3, SHH, MYH14, EEF1G, TIAM1, MTNR1B, ZNF235, MYO7A, HRK, PKP3, DUSP21, SIGLEC9, ABO, LOC100093698, JMJD6, ADCY10, ZNF79, LEFTY2, FOXB1, ATXN7L1, GOLIM4, HSD17B3,
CDKL5, DOCK5, GRIN2B, ZNF614, PCDHA10, PMS2P4, KCNJ6, H2BC13, ZBTB7C, SLC26A1, TICAM1, ZPBP, AAMDC, HS3ST3B1, FNDC8, NKX6-1, SERGEF, AFF2, LOC729164, FSCN2, MTRF1L, FBXO22, RNF6, SLC18A3, AMBN,
SSTR5, PRKCG, CDK13, EFCC1, SRD5A3, CACNA1I, RAB40AL, EIF5A2, GSG1, DST, PCLO, NEURL1, CRHR1, ERICH1, POU3F3, CSHL1, SLC25A21, NENF, DNAAF8, POMC, SIGLEC8, AFAP1, CPSF4, RNFT1, GAS8-AS1,
OSGIN2, SLC9A7, OBSCN, C22orf31, OR2S2, PDZD7, PHF20L1, POU1F1, CHAT, OBP2A, ARHGEF12, RPS6, NEU2, EDA, MYO15A, LOC100130354, RAB40A, BTG4, HES2, MKRN3, KMT2D, DOT1L, PCDHA3, CACNA1C, ZNF225,
CASP2, C5AR2, OCM2, ZNF280A, OSBPL7, CHD5, ESS2, GLRA1, AANAT, TMC7, HBBP1, ARSJ, KLHL36, NCLN, NEUROD4, LOC220077, MYH15, CLPX, KCNG2, CYP2D6, EMC1, TSSK1B, HNF1A, KIF26B, SP3P,
SPATA31C2, RABGGTA, PDHA2, HPS1, BCAP29, FETUB, CACNA1G, SLC6A2, HNF4G, TAPT1, ZNF155, SYT5, MAST2, TMEM144, LIMK1, USP2, USH1C, HTR7, ZNF576, LOXL3, FBXW10B, CCT8L2, MOS, OR2H1, NTN3,
MAG, ADORA1, DHX34, ZNF549, ZNF460, SMIM2, NECTIN1, COL19A1, PPARD, ZNF124, MTHFR, ZNF471, LRRN2, TBR1, TSC22D2, ARNT, ZNF696, EFNA2, TRPM3, SLC6A20, ZNF205-AS1, MYRF, GYPE, ZNF484, RREB1,
ADAMTSL4, PRPF3, GNAT3, SEMA3D, DGKQ, OR1F2P, PCDHB17P, GRK1, ASCL2, ZNF507, CHRNE, GRIN2C, GNRHR, PCDH11X, DHRS12, GSN-AS1, GH2, CPLANE2, TBC1D22B, FOXP3, PAK1, TAAR5, RGR, JAK3, DAO,
MGAT5, SLC12A4, PRDM10, DCAF13, CYP2A7P1, FN3K, LZTR1, UBQLN3, MKRN7P, DPYSL4, MC3R, PRX, TREH, KRT37, MAP3K13, CAPN11, KLHL22, IGSF9B, GLCE, LRP12, BTRC, FGF23, MILR1, CYLC1, IRS4,
HNF4A, APOC4, H3C6, DMC1, ZNF480, THAP3, KCNH2, RBMXL2, DELEC1, TUBA3C, ARSD, IFT54, GHSR, WRNIP1, PAOX, HABP4, KCNA10, CRYBG2, OVOL1, LOC100130331, MBL1P, SYK, IFNA2, LLPH, OR1G1,
ANXA2P1, RSF1, RAP2B, GABARAPL3, KCNQ4, S100A5, PPME1, FCGR1A, SNTB2, MAPK11, POU3F4, LCOR, XIAP, FUT2, KCNK13, IDS, PDE6B, CRACDL, HAB1, FAM76A, VRTN, ANO2, ANKRD53, ADAMTS7, TTC22

Down-regulated or lower (300):
ZNF609, FLJ11710, CAMKMT, BCS1L, LRAT, INPP5B, RASSF7, POU6F1, FSTL4, TBX4, ZNF335, SARDH, MTOR, PCNA, SYDE1, CDC25C, SMG6, OR12D2, NDUFAF5, ZNF839, SPPL2B, VPS39, HSPA1A, ZMYM3, GLP2R,
BMP10, SIM2, TNK2, ABI2, ABCD4, SPTLC3, HNRNPM, CRHR2, BRD8, ANXA7, TROAP, NRF1, RUNX2, FARS2, APAF1, ATP6V0A2, S100PBP, H3C8, MTERF4, VPS54, LOC100128640, HMGXB3, ULK4, SP140, DCAF15,
ATG2B, NFX1, CAMTA2, DPH5, HTR6, KIFC1, FASTKD4, CEP131, CREBL2, SDHB, LOC100507424, ATG4B, LOC100506162, CNTRL, DNAH3, STARD8, SPAG5, ERCC8, POFUT2, PCNX2, MIOS, PADI1, RDH8, COL4A4, NOLC1,
GRSF1, URB2, RMND5B, ID2B, ZNF710, CHRNA2, TIMM9, MDC1, HAUS5, ZNF142, CACNG1, HIVEP3, MADD, NME1, RPS3A, CEP162, SPAM1, ACTMAP, HTR4, UGDH, SPHK2, NR4A1, ATXN2L, CROCC, ZNF208,
FAM149B1, P2RY4, CAPN10, H2BC14, GPSM3, PAIP2B, TRMT44, PPP2R3B, ASCL3, LTA, PNPLA2, RGS7, UMPS, RAD54L2, TBC1D2B, CUL3, VAC14, AGFG2, LOC100131298, RAD17, PVT1, SETD4, IL3, COQ6, PDE6D,
SH2B1, CTDSP1, RCOR3, OTUD7B, CEP72, HERC2P3, PCMT1, ACKR5, IQCB1, PTPN14, DDX31, MAP2K5, EDRF1, ZC3H7B, CTAGE11P, LRRC37BP1, ZNF287, GFOD3P, KIF22, GBX1, COQ4, HROB, CENPF, UBOX5, ABHD8,
ZSCAN12, GPR22, NSD3, RNF31, STAMBP, RUVBL1, LAMA1, RNF8, LRRTM4, NUDT7, IKBKB, SCN5A, CD226, PRRC2A, FLJ20712, WBP11, TK2, MTSS2, TTC12, RARA, FMNL1, ST3GAL6, FAM182B, HOXC11, COTL1,
SLC35H1, CHRNA6, FHL3, CACTIN, PELP1, PEX1, CCT8, N4BP2L1, LRRC14, MATR3, ARHGEF17, TOE1, DNAJC16, OR52A1, GRIP2, TMEM254, KCNA2, ASIP, VPS37A, PCSK7, NHEJ1, FMO6P, ABCA7, CCDC71, GBF1,
PSMC3IP, ZC3H7A, APBA1, TMCO6, SPAG7, FOXC2, SH3BP1, ZNF236, RAD51, HTT, FRS3, MINAR1, MCM3AP, C10orf95, CNOT9, CENPO, TLE6, CCDC85C, RPS20, SOCS7, GATB, FAN1, HDLBP, ANAPC1, PHLPP2,
BFSP1, GPATCH4, ACSBG1, TRAV8-3, TKT, SPN, C6orf15, FARP2, KCNA4, TOP3A, RPL7, PLAC4, LOC80054, TFAP4, COQ7, AMH, HDAC6, ARID3B, SLC35A5, POLM, HOXC13, ANGPTL7, TIMM8A, P2RX2, HNRNPDL,
CD40LG, AVP, CCHCR1, KIF20B, GFRA3, DYRK1A, TEX11, EMILIN2, CCNK, RABEP2, C11orf16, ZNF76, COL4A3, ETV7, TRMT9B, TNK1, UBXN2B, LPAL2, SEC23B, MYOG, POU3F1, MUTYH, PDE3A, ETAA1, TCP10L3,
RPL9, TRAIP, FBXO41, RPS23, LINC01963, RPAP1, AGPAT1, MXD3, TRIM62, DMWD, C1orf35, C1orf159, C1QBP, CRYBA1, DHX57, H4C13, IDH3B, HSF2BP, SLITRK2, MYOZ3, ST3GAL4, ZNF747, NR2F6, MBD2, FAM66D
